Gene set: A549 TACEDINALINE 1ΜM 24H
Species: Homo sapiens
Database: Enrichr library Sciplex Drug Perturbation Signatures 2025
Set type: genes differentially expressed after treatment with a drug or compound
Resource: https://jaspar.elixir.no/

Up-regulated or higher (500):
AACS, AAK1, ABHD12, ABHD2, ABHD3, ABTB3, ACTN4, ACTR2, AGO4, AGR2, AHNAK, AHNAK2, AIFM1, AIG1, AKR1B10, AKR1C1, AKR1C2, AKR1C3, ALCAM, ALDH1A1, ANK3, ANXA1, ANXA4, AP3B1, AP5M1,
AQP3, ARHGAP18, ARHGAP21, ARHGAP29, ARL8B, ARMH1, ARNT2, ARSJ, ARSL, ASPM, ATAD2, ATG10, ATP1A4, ATP2B1, ATP5MC1, ATRAID, ATRX, ATXN2, AURKB, B3GNT2, B4GALT5, BABAM2, BCL11B, CA12, CACNB4,
CALR, CALU, CAND1, CANX, CAPZB, CASP8AP2, CAVIN1, CBX5, CCDC150, CCT3, CD44, CD46, CD59, CD63, CD81, CD99L2, CDK5RAP2, CEACAM6, CELF1, CEP89, CERS6, CHD4, CHD6, CIZ1, CKAP5,
CLDN2, CLPTM1L, CLTC, CLU, CNBP, CNOT12, COL18A1, COL4A5, COL4A6, COL5A2, COPB2, COX4I1, COX6A1, COXFA4, CRK, CST3, CTDSPL2, CTNNA2, CWC22, CYB561A3, CYBA, CYFIP2, CYP24A1, DCBLD2, DCTN1,
DDX6, DENND5B, DENR, DEPDC5, DGCR8, DHCR7, DHX15, DIDO1, DKK1, DLG5, DNMT3A, DOCK1, DOCK9, DPF2, DPP7, ECE1, ECH1, EEA1, EEF1B2, EEF2, EHBP1, EIF3E, EIF4G1, EIF5B, ELOVL5,
ELOVL6, EMC10, EML6, ENOX2, ENSA, EPB41L4A, EPN2, ERC2, EREG, ERH, ERO1A, EVA1C, EXOC4, EXOC6, EXOC6B, EXOC7, EXT1, F2R, FADS2, FAF1, FAM216A, FANCL, FAT1, FAU, FBXO28,
FEZ2, FGG, FHIT, FIG4, FKBP10, FKBP15, FLNA, FMN1, FNDC3B, FTH1, FTL, GANAB, GAPDH, GCC2, GGT1, GIN1, GLI2, GLS2, GNB1, GOLT1A, GPAA1, GPC6, GPRC5A, GPS2, GRID1,
GRIN2D, GSE1, GSPT1, GSTP1, GTF2A2, GTF3C1, GTPBP4, H1-3, HACD3, HDAC1, HDAC8, HM13, HNRNPU, HS2ST1, HSD17B12, HSDL2, HSP90B1, HSPA4, HSPA5, HSPB1, HSPH1, HYOU1, IGF2R, IKBIP, IL10RB,
IMMP2L, INA, INAVA, ITCH, ITGB1, ITGB4, JAK1, JPT1, KCNK6, KDM5B, KHSRP, KIAA0319, KIF16B, KIF2A, KIF3C, KLHL42, KLHL5, KMT2C, KMT2E, KRT18, KRT7, KRT8, KRT81, LANCL1, LAPTM4A,
LDHB, LHFPL2, LIMCH1, LIN54, LOC112694756, LRCH3, LRP10, M6PR, MACF1, MACROH2A1, MAP2K1, MAP4K5, MARCHF5, MARCHF7, MARCKS, MARK2, MAST2, MAST4, MBOAT7, MED12L, MED13L, METTL15, MGST3, MIA3, MIER3,
MINPP1, MKI67, MLEC, MLLT10, MRPL13, MTA3, MTF2, MTRF1, MTUS1, MUC5AC, MUSK, MYL6, MYO5C, MYO6, MYORG, N4BP1, NCAPD2, NCOA7, NDUFS8, NEB, NEIL3, NEO1, NFATC2IP, NFIA, NHS,
NHSL1, NIPSNAP1, NMT1, NOP56, NPDC1, NR6A1, NRCAM, NRP2, NSD2, NTRK3, NUCKS1, NUDC, NUP155, NUSAP1, ODR4, OS9, PAFAH1B1, PAIP2, PARD3, PBX1, PCBD2, PCNX2, PDE4B, PDHX, PDIA6,
PDLIM5, PDZD2, PFKP, PGM2L1, PHF12, PIAS1, PIK3C2A, PLA2G4A, PLAUR, PLEKHA1, PLK1, PLOD1, PLPP1, PLSCR4, PNKP, POLA1, PON3, PPDPF, PPHLN1, PPIB, PPP1R1C, PPP2R5E, PRDX5, PRKAR2A, PRKCA,
PRKD1, PRKRA, PROSER2, PRPF31, PRR11, PRR12, PRRC2C, PRSS3, PSMA7, PTBP1, PTGES3, PTP4A2, RAB10, RAB5C, RABGAP1, RACK1, RALGAPB, RANBP17, RBFOX2, RBM15, RBM47, RCOR1, RDX, REEP4, RIOX2,
RNF217, RNF24, RNF4, RNFT2, ROBO1, RPL10A, RPL12, RPL13A, RPL19, RPL23, RPL26, RPL27A, RPL3, RPL34, RPL38, RPLP0, RPLP1, RPN2, RPP25, RPS15, RPS16, RPS18, RPS19, RPS2, RPS23,
RPS29, RPS3, RPS4X, RPS6, RRBP1, RRP1B, RTN3, S100A6, S100PBP, SAR1A, SARAF, SCD, SDC1, SEC11A, SEC62, SELENOW, SEMA4G, SERINC1, SERPINE1, SESTD1, SF3A2, SF3B2, SFMBT2, SFTPA2, SH3BGRL,
SHANK2, SLC11A2, SLC12A2, SLC19A1, SLC23A1, SLC25A43, SLC35B4, SLC35D4, SLC38A1, SLC39A6, SLC7A11, SLF1, SLF2, SLIT3, SMARCA4, SMG1, SMYD3, SNRNP70, SNRPB, SOCS6, SPATS2, SPC24, SSRP1, STEAP2, STIL,
STK4, STRN3, STX8, SUPT5H, SWAP70, SYNE2, SYTL2, TAB2, TACC3, TAF15, TBC1D16, TBC1D4, TEAD1, TENT5A, TESC, TFF1, TGFBI, TGFBR3, TGOLN2, TIGAR, TM4SF20, TMBIM6, TMEM205, TMEM209, TMSB4X,
TMTC3, TMX1, TNKS2, TNS4, TOB1, TOR1AIP2, TPI1, TPM3, TPR, TRIM16, TSKU, TSR1, TUBA1C, TUBB, TXNRD1, UBAC2, UBAP2, UBASH3B, UBE2D3, UBXN2A, UGGT2, UGP2, UQCRH, USP3, USP33,
USP37, USP43, USP8, UTP18, VEZT, VMP1, VOPP1, VPS13C, VTI1A, WSB2, WWC1, WWP1, WWTR1, XPO1, YWHAE, YWHAZ, ZBTB38, ZC3H3, ZCRB1, ZFYVE27, ZMYND8, ZNF281, ZNF367, ZNF827, ZWILCH

Down-regulated or lower (500):
RANBP2, PHC3, ENAH, COP1, HNRNPA1, ADCY9, SLC7A5, MATR3, NRIP1, SLTM, EPAS1, USP15, FASN, TMEM192, AVL9, LAMP2, TAOK1, AKT3, SCN9A, ELMO1, KIF13A, HMG20A, CTSD, POLR2A, EIF3K,
PHLPP1, ACOD1, SCARB1, MGA, HECTD4, GALNT11, NCAPG2, SERPINA2, NR3C1, SLC36A4, BPTF, NEDD4L, CACNA2D1, UBA6, NEDD4, CTBP2, PICALM, LRMDA, BIRC6, RPS17, LMBR1, STAG2, ANP32A, GPHN, GIGYF2,
GABRB3, MBTD1, ANKRD28, CUX1, SREBF2, CHCHD3, DOCK5, ROCK1, RARB, BICC1, BTBD7, SQSTM1, SEPTIN9, LRP1B, HDLBP, TRIO, NCOA1, RNF169, KDM5A, GRB2, ZMPSTE24, ABCC3, GSK3B, MINDY2, BMPR2,
COMMD10, HERC1, WAC, MUC5B, PCDH9, RNASE3, SEC31A, CPLX2, SPIDR, KPNA6, MED15, PDE8A, SCAF1, CCDC91, PCGF6, CSGALNACT1, UCHL1, DENND4A, TTBK2, METTL16, UBE2G1, ERBIN, CPEB2, PDXK, GMDS,
PTPRM, ANKRD27, DNAJC3, LGALS12, PLD5, CTPS2, NF1, TCP11L1, ASH1L, VIM, ZBTB20, NFIB, PALS2, PPP1R21, ESCO1, DOCK10, PHF14, PARD6B, KMT5B, SEC23IP, ANXA7, HIP1, PIK3CB, SAMD5, TENT2,
TBC1D8, PLD3, MAP4, PDE10A, OPHN1, STAU1, TFPI, EDEM2, ARHGAP32, ASPH, OTUD7B, TMEM135, CREBBP, PXDN, TET3, IFT43, DNM1, LRRFIP1, MYO18A, PTGR1, ZNF644, CCNY, RSF1, DROSHA, PM20D1,
FBXL2, SH3RF1, FN1, KPNB1, PTPRA, PARM1, MAPK10, EZR, LRRFIP2, TCF25, BCAS3, PTK2, GOLM2, AHI1, ITGB5, UTP6, BRAF, DST, GMPS, PAWR, KLHDC10, ENOSF1, CDK6, VPS35, ZNF146,
ETNK1, TMEM117, VPS13B, OGA, TP53, TUBGCP5, VRK2, CNTNAP3B, USP36, FBXO22, ACACA, PCSK6, SCAF8, SBNO1, TUT4, ST6GAL2, CRIM1, NFAT5, GPR135, PAQR5, RBFOX3, ARID1B, CERT1, SH3PXD2A, TRERF1,
FBXL20, JMJD1C, MRTFA, RICTOR, MDM2, KIAA1958, AVEN, HGD, ZNF398, FUCA2, VPS54, ZCCHC7, SLC27A2, NUDCD3, MFSD11, NIPBL, PMS1, LASP1, TOP1, GPRIN3, RIN3, MORF4L2, NRG1, HOMER2, GLIS3,
SFXN5, ANAPC5, SIPA1L3, CSNK2A2, ZFR, IARS1, MTCH2, BAZ2B, NBEA, TRAPPC9, GOLGB1, SETD5, SLC35F3, WIPF2, DICER1, RPS6KB1, MYO1B, S100A4, NKTR, SEZ6L2, FAM117B, TAOK3, IDE, STAT3, PDS5A,
TMEM87A, ZNF518A, SYT1, MAP7, GLB1, RBM6, ABCC2, RBMS1, POC1B, PARD3B, ZSWIM6, G3BP2, LSM14A, MAML3, NUMB, NDFIP1, ELF2, MALT1, UVRAG, BBX, PITPNA, USP22, CMIP, QTMAN, HECW1,
SEMA3C, OSGIN2, SETD2, ARHGAP5, ERMP1, USP34, DNAJC11, TANGO6, CDC42BPA, NOP58, ITFG1, UBE2D2, MTHFD1L, NSMCE2, NEMF, UGDH, EBF1, PPFIBP1, PPP4R1, QPCTL, USP53, NR1D2, ATP9A, ZNF346, CLASRP,
ANKIB1, LPCAT3, CNTN1, MAP1B, EEIG1, PUM2, LAMC1, RIC8B, INPP4A, AKAP13, IRF3, DGKH, POU2F1, SCRN1, DCUN1D4, ZNF148, PHF21A, ADCY6, ZBTB7A, SYNRG, CLASP2, UBE2R2, SPTBN1, CEP350, ARHGEF12,
ARSD, ELF3, SREBF1, NETO2, MPZL1, GOLGA3, C2CD3, MKLN1, RPRD2, MTCL2, GON4L, DDX56, TANC2, TCF12, CD55, PTGES2, EIF2AK1, ATXN7L1, ZKSCAN1, KLF6, GALK2, NCOR2, AHCYL2, RNF19A, PPP6R1,
RHPN2, NLK, AKAP10, RERE, PRR14L, DHX37, DDX50, GRAMD1A, ALDH18A1, TUT7, NBEAL1, BAZ1A, IREB2, CAAP1, UBE3A, NCKAP1, SMURF1, BLTP3A, CBFB, IGSF1, MTCL1, CAPN1, ACAP2, PSMD12, CADM1,
KIAA1671, UNC13B, GSR, PARP4, PCNX1, RAB1A, ABI1, PATJ, PDE3A, THSD7A, FRMD3, SNRNP200, CLIP1, EFNA5, BRD4, PTDSS1, PHYKPL, MYO10, SLC39A11, MSI2, DNAJC2, GOLGA4, DZIP1, RPTOR, STK24,
ERC1, ZSWIM5, UBL4A, NLGN4Y, RAPH1, TNS3, ETV6, ROCK2, FANCA, STK39, UNK, URI1, SLC25A21, PDZD8, DPY19L1, CDIN1, SPTAN1, TPM4, GPATCH8, DHTKD1, MACROD2, SRRM2, CNTNAP3, BLVRB, FGA,
KIFC3, MGST1, SPPL2A, CUL3, MAP4K4, PCED1B, GOLPH3L, EIF4EBP2, MBD5, PDE4D, CAMSAP2, DIS3L, PPP4R3A, SRGAP1, GALM, AGAP1, LPGAT1, FMNL2, CDKAL1, EIF6, SMG6, USP32, KIDINS220, MPG, LTBR,
CPSF7, PRPF38B, AATF, PIBF1, GCLM, MCPH1, RPS14, MLPH, PHIP, GALNT15, KYNU, GCNT2, DTD1, PAN3, CACNA1D, CDC42SE2, TADA2A, LMNA, P4HB, LONP2, BCL2L1, CEP112, SOCS5, DIP2A, LARP4B,
KANSL1, PMEPA1, CAMKMT, PER2, MAP3K2, SENP6, RASAL2, GORASP2, KDM2A, KIF21A, DNAAF9, POLR2L, REV3L, PTPRK, SIK3, FAF2, MBNL1, ATXN1, CBFA2T2, TMEM120B, ABL1, CUL5, TUBD1, MEGF9, SETDB1
